LJP005 SKBR3 24H-AS-601245-0.12
Homo sapiens, Enrichr library LINCS L1000 Chem Pert

Set type: genes differentially expressed after treatment with a drug or compound
Resource: https://clue.io/

Up-regulated or higher (64):
ABCA2, AKR1C2, AKR1C3, APMAP, ATP1B1, BZW2, CALML5, CAV1, CAV2, CCDC47, CD55, CHI3L2, CLCA2, COL4A2, CSTA, CXCL13, CYP1B1, DAPK1, DDIT4, DSP, DST, ECPAS, EMP3, FGFR2, FN1,
FSCN1, GABRE, GLIPR1, GUCY1A1, H2BC12, HMOX1, HSP90B1, HSPA4L, HSPA6, IFNGR1, IL13RA2, ITGA6, ITM2C, KHDRBS3, KMO, KRT14, KRT6A, KRT6B, NELL2, PAN2, PCNA, PERP, PRR7, RAD21, RDX,
RETREG1, SFN, SLC39A8, SLPI, SPRR1A, SPTLC2, SRGN, TGFA, TIPARP, TMEM45A, TSKU, TSPAN13, TYRP1, WSB1

Down-regulated or lower (63):
GPD1L, PSPH, COA3, PPIC, SCAND1, PLAAT3, TAF10, G0S2, AGT, KIF5C, POSTN, CDC20, GALNT12, GYG1, GNAS, REG1A, DYNLT1, THBS2, MXRA5, RCAN1, PROM1, FABP4, NRN1, TFF1, ABAT,
ACTG2, TMSB15A, TFF3, DKK1, MSRB2, PHYH, MT1E, CLEC11A, USP6NL, UBE2A, TPM2, NIPSNAP1, BTG2, AGR2, CCN2, KCNMA1, NT5E, SPDEF, XBP1, BASP1, AKR7A2, SLC2A10, HOOK2, BCL6, MAF,
IFRD2, ADIRF, KRCC1, PTX3, OXA1L, ACTA2, CDKN2A, COL5A2, C14orf132, LRIG1, PTGIS, CDKN1A, RBKS
